Gene list: CRCGN009_HEPG2_24H:P12
Species: Homo sapiens
Database: Harmonizome dataset Carcinogenome Chemical Perturbation Carcinogenicity Signatures
Description: dibenzo-p-dioxin 1.24 um perturbation at 24 h in HEPG2 (Carcinogenome)
Set type: small molecule perturbation
Association: gene-small molecule perturbation associations by differential expression of gene following small molecule perturbation
Measurement: gene expression by L1000 assay

Increased expression (25):
ABCC5, HLA-DMA, UBQLN2, INPP4B, P4HTM, NR1H2, NOTCH1, LCN2, IDE, NOSIP, LYN, DIPK1A, MAMLD1, CYCS, CNPY3, CEMIP2, GATA3, EGF, MEST, ADH5, GSTZ1, CCL2, GARRE1, UFM1, KDM5A

Decreased expression (17):
IARS2 ADI1 ST6GALNAC2 SLC7A5 MAPK13 OXA1L MAP4K4 LDHD CNDP2 PCNA RPS4Y1 THAP11 ZW10 ILK FHL2 CSK SLC5A6
